Gene set: BRD-K16247913
Species: Homo sapiens
Database: Harmonizome dataset LINCS L1000 CMAP Chemical Perturbation Consensus Signatures
Set type: small molecule perturbation
Association: gene-small molecule associations by differential expression of gene following small molecule perturbation
Measurement: gene expression by L1000 assay

Increased expression (250):
EEF1A1, CPQ, AQP6, GATA1, HCP5, SCNN1B, FN3KRP, CD19, DNASE1L3, ZNF358, THAP12, FANCG, ARHGEF5, PPP1R26, ATP6V1B1, ASAP2, DNALI1, SLC48A1, GABRP, ACSF2, CHST2, CNTN2, ABCA5, BCL2, MUC1,
TBC1D5, PPIEL, RNASET2, ICAM3, CDC14B, THNSL2, FZD8, ITM2B, GPR143, NEO1, SDC4, COX15, GAS6, ADRB2, TMEM8B, TXNRD3, F3, ZBTB16, KLK11, PSEN2, IL18R1, SELENBP1, NUP43, TAPBPL, S100A6,
WFDC2, FHIT, PRKX, RNF8, DUOX1, KRT5, SOX5, MPPE1, CRYBB3, OPA1, USP14, FBXL4, CYP2F1, ALDH3A1, BMP8B, GFOD1, BAZ2B, TRAPPC9, AUTS2, WFDC1, OGFRL1, RPL37A, PPP4R1, MPZL2, ERMP1,
TRIM13, PTP4A2, BPHL, RAMP3, ARHGAP22, TMEM9B, TYRP1, TTC13, ACSM3, ARHGEF12, AGO1, JHY, PIR, YIPF2, AVP, MRAP, EPN3, TRIM44, ITGB7, YES1, SIX1, LCN1, SERPINB6, GFOD3P, NAP1L4,
DRICH1, NTS, ST3GAL4, SCGB1A1, SIRT5, RRP8, METTL9, ARSD, AQP5, PTDSS1, LALBA, PCCA, SKIC2, HMCES, ERMAP, KLK10, CC2D1A, EPB41L4A, LYPD1, POGLUT1, SMPDL3B, C6orf47, TMT1A, DKK4, PHF10,
MDC1, BAG5, ENTPD4, GALC, OGFOD3, SCAMP2, POMZP3, CCDC25, EPHX1, TSN, MYBL1, GFRA3, ZER1, CUL9, BPIFA1, P3H2, CST7, CACFD1, BCL7B, FRAS1, CFAP46, SMAD2, FUT2, BTN3A1, HLA-DQB2,
PRKACA, DCBLD2, LAPTM4B, ZMPSTE24, EGFR, PARP3, ULK2, TPPP3, ADD1, KLRF1, DSTYK, SEMA5A, CTBP2, MLPH, TNMD, TACC1, CXCR3, TNFRSF13B, KAZN, SMUG1, PAAF1, CLEC4M, TBP, SEMA4D, CLOCK,
SLC35D2, TFCP2L1, SUN2, SEMA3A, ITPR2, CD302, SOX21, ENDOG, NPRL3, UROD, FOXO3, PMAIP1, EML2, TTC38, ZNF785, ZNF606, CISD1, ZNF76, HSPA2, CYFIP1, LPAR1, PPIE, NEDD4L, C9orf78, RARB,
S1PR5, FMO2, RALBP1, HOXA5, LRPPRC, BDKRB1, ZMYM4, COLGALT2, FECH, BTD, GLO1, ADGRA3, ALX3, FGD1, CFAP45, FCGRT, RDH16, FOXO1, PSMB1, USP39, GOLGA8A, CFH, SEC14L3, CRTAP, ENOSF1,
BUD23, TBC1D9, C5orf22, PRRG4, GUSB, ZNF271P, PYGL, AFG3L2, VPS41, ARL2, BTN3A3, PAPOLG, PEX6, TEX261, ITGA9, DNAAF1, MTMR2, NAV2, ATP11B, HROB, SYK, RPL23A, KCNMA1, RFNG, PF4

Decreased expression (273):
PCDHA2, TXNL4B, NAP1L3, TRIB3, SERTAD3, INPP5A, EPHB4, DUSP2, CBX4, SH2D1A, PDS5B, STARD13, NR1I2, FKBP15, GREM1, NDUFAF5, SLC66A3, CD99, POLR3B, VIPR2, MYT1L, UPF2, PKD1, ARID3A, BAHCC1,
DLX2, TNFAIP1, SEC23IP, DPY19L2P2, SSUH2, TNFSF9, MAGEA4, SCGN, SYCP1, CHGB, DCAF6, TIGAR, WDR55, SEC61G, HIGD2A, MYD88, GCG, MKI67, ASMT, NUMB, FHL1, TCEAL2, TPI1, MAML3, ZNF493,
AKR1A1, BPTF, MROH9, HAND1, SMIM2, OAS1, MARCHF3, CDKL3, EIF2S2, IL12A, BAK1, MAB21L2, CEP72, TAF9, PNLIP, IFT22, EYA3, CD5, MUC13, DGKB, LY6H, CA3, MACROH2A1, HTR1E, LRIF1,
TTC33, MRPL33, RPS10, VIP, TCEAL9, VIL1, TAC3, NDUFB3, TNRC6B, CSPG5, MAGEA8, BRCA2, PDHX, DAD1, APAF1, LINS1, CNNM1, CDY1, ATP5PD, APOBEC1, RAB5C, IAPP, MAGEA10, BBS7, GABRD,
STK10, NIT1, DOK4, PCDH8, SULF1, ASPN, RIOK2, MAGEA12, CHIT1, TEX14, OR2B2, BBIP1, ATXN1, ZNF345, ZC4H2, ZNF423, CDH12, SPHK1, PIK3R1, SLC9D1, EVL, WASF3, ZNF232, ETHE1, GPR85,
PMCHL1, HOXC11, GNAO1, NEDD8, NBEAL2, E2F8, SLC30A3, KRT34, ALPG, PDZK1, STYK1, DNASE2B, DNAJA2, SERHL2, LILRA3, MGAT1, DGCR11, JPT1, ZNF207, ZFP37, GCK, LPAR4, H2BC17, PKMYT1, POU4F2,
PMFBP1, ZNF335, HIC2, MN1, PTPRR, GUCY2C, H2AZ2, NXPH4, SIX6, RPH3A, MAS1, ARL14, STMN2, GABRA5, ZNF675, IQGAP2, NXT2, HOXC4, DHFRP3, SLC29A3, CALML4, POLG2, PSMD8, XRCC4, SPP1,
CCNP, CLEC2D, MMP1, CETN3, TIMM13, HMGXB3, EIF2B2, EPM2A, IMPG2, TOB1, PLK3, UIMC1, H2BC3, CALU, FGF12, ATP5PO, RPP38, CRB1, LRRC37A4P, TOMM22, TESC, LGALS4, IL22RA1, PRDM12, PSMA5,
SNX27, PDSS1, ANKRD55, MYOZ2, RASA1, PEX12, KRT20, GNRHR, NIN, MRPS28, UQCRH, CAPZB, AGGF1, LRCH1, EIF3K, IL32, SRSF6, IRF8, RAP1GAP2, ADAM2, KCNA3, GPR19, AGTR2, MMP11, DCUN1D2,
S100A4, PPP3R1, CEP41, GDF9, MYO15A, NKRF, DNAAF11, CAMK2A, ID2, SPINK2, TRAF4, TRANK1, UBE2B, SERPINI2, LIPG, SCAI, MFAP3, SLC3A1, CACNB4, H3C1, NSA2, SNRPF, XIAP, TPP2, SLITRK2,
DKK3, LRRC32, BICDL1, MSTN, AMELX, DNMT3B, CHRNA5, S100A14, MSX2, NEUROD6, KCNN2, ZFY, DDX25, EIF4A3, DLGAP1, CT55, PRCC, R3HDM4, MSRB1, ARHGAP33, ABAT, RPL39L, HSPE1
